# LIMK2 knockdown 96h HA1E

Organism: Homo sapiens
Source: Enrichr library L1000 Kinase and GPCR Perturbations
Set type: genes differentially expressed after knockdown, knockout, mutation or overexpression of the named gene
Resource: https://clue.io/

Up-regulated or higher (300):
SRSF11, CRX, TMEM209, MAFK, ADAM18, MTMR8, RPL18, TCL6, GRIP2, PLCL2, PDX1, H4C4, PCDHA2, TRIM26, MAST2, CSF3, AVPR2, LIAS, MAGEL2, ZNF45, QTRT1, PTGER3, SRSF1, C5AR2, SERPINB13,
SPHK2, CHD9, VPS53, NSD3, GP5, KCNC4, GNAT1, SLC67A1-AS, TUT4, TNPO2, MYOG, LPAL2, DBF4B, MMP26, MYO7B, CCDC82, MIA2, H3C6, CD22, SCNN1G, SLC8A1, FAM124B, LINC03124, EDA, PIK3C3,
SEMA3F, STARD8, OR2B6, PRKCQ, CXCR3, MAU2, CDS1, AKAP9, GLI2, ZFP36L1, KIF20B, PBOV1, SP100, KCNJ14, JAK3, SCN2B, FBXO4, LINC00472, MCM4, SGSM2, FBXO40, MYH6, GPR31, ALX3, INSRR,
H3C12, GGA2, INPP5K, H2BC13, LMAN2, SPP1, LPCAT3, HNMT, MTUS2, SNX29P2, H4C7, NCBP3, RPL10, CLSTN3, NAALAD2, RFWD3, AGBL3, HCG4B, FRMD4B, IL19, TGS1, ETV2, GIPR, ROS1, BTBD7,
MARK2, ZNF224, AFF1, TLL2, SLC25A30, DELEC1, CADM4, CTNS, SAFB, VSIG10, CCDC33, NPFF, PTPRJ, MIR622, OR7C1, OR2H2, PAXBP1, ZSCAN12, ANO1, MYL10, MOGAT2, HERC2P3, TRIM33, GABARAPL3, CNGB1,
RXFP3, DHX34, LCN1, EDRF1, CSDC2, MORC3, RAB35, PPP1R37, TAAR3P, SUGP1, OPRD1, H2BC11, LRRN2, LAMB4, HESX1, PRDM16, SCAND2P, RABEP2, KSR1, ACOT11, EPS15L1, BCO1, MTHFD2L, SMIM2, NPFFR1,
EML2, VANGL1, SUPT7L, LFNG, MAML1, LOC100294145, CCDC134, RBM5, NDUFAF5, TRPV1, SAA3P, GMEB1, SACK1E, RFX1, ERBB3, ADGB, ACSM1, PGS1, FBXW10B, RNF8, HIF3A, LAMA1, CSTA, CEACAM21, HEXA-AS1,
DOK3, SKIL, KRT84, IGH, PRDM9, NRDE2, PRLH, HTR7, DNAJC17, IFNA10, MYF5, DDO, PLD1, NSMAF, ANKMY1, TRIB3, LOC729164, ATP1B4, CNGB3, PLEKHA2, TP53AIP1, MLL4, CRACDL, COQ8B, NDUFAF7,
MED9, EWSR1, AFG2B, HCN2, TAS2R9, BRF1, PKD2L2, NOX3, MTAP, L3MBTL1, NKX2-5, PRSS53, CCT8L2, FOXL1, TAOK2, SIRT2, TBC1D29P, ANKRD12, ROBO4, EXOSC2, SRRT, WNT2B, NUP160, SP3P, LIMS3,
DNAI2, CASP2, MMP20, ZFTRAF1, CEACAM4, PIWIL2, TBX1, FGF22, VENTX, DSCR4, NACA2, FGF16, ZBP1, KAT2A, GOLGA2P5, LRRC40, STK3, LOC441601, HOXD12, KRTAP4-7, BTC, LINC00588, MTNR1B, MAFB, KCNIP2,
SMO, HNRNPA1, APOE, ADAMTS20, ARL15, PDZD7, FGF23, SCNN1D, TCHH, PITX3, TNN, HTR1D, HS3ST3B1, DOCK5, ANGEL2, ACADL, DPF1, MYH15, GNA15, ZNF771, CDK13, ACVR1B, PRKAA2, NASP, PPP2CB,
CABP2, IL10, OR7E24, FASLG, GPR45, MAP2K7, SOCS1, VENTXP1, ILF3, LOC284244, ST3GAL4, LOC646934, UCN, GJA9, SLC6A2, PACC1, RNF6, TAF2, RSPH6A, GPR6, BOK, SNTB1, NCOA2, FER1L4, DYNC2LI1

Down-regulated or lower (300):
RRAGA, FAT1, SCGB2A1, ULBP1, NCAPG, PDE11A, MMP24, LMF1, SAMD4A, ICA1, E2F1, MED8, PRAF2, ZSCAN32, FSTL4, SENP5, CSF2, CCDC28B, ZNF174, NDST3, KDM8, SLC6A11, ATP9B, HACD3, ZNF205-AS1,
BMPR2, NECTIN1, RPL32, KLHL35, MRPS15, GUCA1B, LSAMP, F10, TMCO6, TTLL1, RPL27, GALK1, PPARA, PCDHGC3, DHRS12, CABP5, CGGBP1, OR6A2, FOXM1, ATP5ME, PQBP1, HDAC3, SIL1, TBC1D22A, UBASH3A,
PLAA, RPL37, PLAAT1, NPRL3, PCGF1, RHBDL1, NUP155, CALD1, AGFG1, ARHGEF12, MAPKAPK5-AS1, MINAR1, SLC22A17, CD40LG, SHH, SCARB1, ALOX5, NEUROG1, ERI3, RPS7, ADCY9, FAM86C1P, TNFRSF4, ZMYM4, RND3,
TMEM186, FAM86B1, ESS2, CNOT8, RUSF1, BNIP1, KXD1, EPB41L5, WDR18, HJURP, COL19A1, RNF14, HSPA8, ABCC8, PEX12, CENPO, DNAJC4, ABHD8, FHIP2B, SEPTIN11, PDE6D, KRT37, C22orf46P, CRY2, RPS18,
CCDC57, PSPN, UPK3A, KLKB1, FANCA, PPIL2, PCDHGA3, HMG20B, SLC39A9, PCBP3, ZNF764, DAB1, ZFPL1, GNG13, TNFAIP1, RAB30, ATG10, LCAT, CHAT, SLC2A6, RIN3, EXOC3, CACTIN, OPRL1, CEP72,
INTS1, RHOT2, C1orf159, ABL2, PKLR, LIMS2, NFATC1, C16orf95, NLGN4Y, IVD, RPSA, VPS4A, ZNF668, WDR45, NPR2, TIMM17B, OTUD7B, EIF1, FTSJ1, MSN, GRTP1, TAGLN, CIB2, AGR2, MARS1,
ACOX1, DNAJA3, POLR2L, POMT1, KCNJ6, NUP85, CCDC85C, TRAIP, LMAN1L, MCRS1, PEX19, RPS17, NLRP1, RPL30, ZP2, TMEM222, ALDH1B1, MGAT5, LMF2, ABCG4, LOC100507284, SFI1, RPS3A, MXD4, GAGE1,
CBLN1, ADAM12, NCLN, LENEP, STMN3, NEUROD2, TUBA3C, MYEF2, GALT, RCN3, KDM3A, ID2B, SPP2, CPN1, ADAM20, GRIN2C, RPL23A, OR2S2, RPS24, ZNF358, PANK3, HLCS, SLC66A3, PSMD2, IFNAR2,
ZNF287, MUC8, FSTL1, ANGEL1, DCAF8, RBFA, ARID1A, THAP7, PRAMEF12, VPS11, TP53I11, PPP2R5D, DCTN1, CRYBA2, TUB, PFN1, CDK16, ZNF197, LOC100130741, RLBP1, RIC8A, HUWE1, IL5RA, MED16, SARDH,
CRYBA4, MTERF4, ZNF839, RPS27, RPS23, RPL23AP7, COL4A1, CCN2, H2AP, MYBL2, SLC5A4, UBE2D2, LPL, P2RX3, IDUA, CLDN14, EEF2KMT, RPL9, C1orf50, MVK, TRMT2A, UBC, CDC25C, BRSK2, DUX4L8,
ARHGEF26, TRPV5, NDUFA2, GPATCH4, MAP7D3, ABI2, CGRRF1, RANBP9, BMP8B, HECTD3, ZMAT5, COTL1, RPL41, THRA, DELE1, CCIN, PPP1R2, PROZ, SCLY, ATP6V1G2, SLC11A1, RPL39, CINP, KCNK13, EIF2B3,
GEMIN2, LIG3, RPS6, SYNGR4, LUZP2, FAM76A, GOSR2, VAMP5, UBE2D4, PXMP4, TSR3, TTI2, ZHX3, PODXL2, LINC01565, FDPS, EIF2S2, KRTAP5-9, ZNF471, ZNF747, ABCA7, B4GALNT1, TEX261, MACROH2A1, ZNF408
